LJP006 HEPG2 24H-mitoxantrone-10
Homo sapiens, Enrichr library LINCS L1000 Chem Pert

Set type: genes differentially expressed after treatment with a drug or compound
Resource: https://clue.io/

Up-regulated or higher (172):
PNMA8A, CD9, FMO2, P4HA1, CDC42BPA, IL7R, COL1A2, CLEC7A, TSPAN3, CTSL, TSPO, CTSB, EGFL6, MMP19, LEPR, ALCAM, LSM5, EPHX1, PLS3, GUK1, GULP1, COL5A2, SPP1, G0S2, GPM6A,
IDS, IFIT1, TMEM47, CFD, SCAMP1, EMP1, CEACAM6, ATRX, SLIT2, ASPN, COL6A3, SCNN1A, CTTN, TTC3, GM2A, ADD3, F13A1, LPXN, RAB25, ZDHHC11, ERBB4, AQP9, HSD17B4, NPL, SPARC,
CD163, TMED9, APOE, SPINT2, ISG15, GSTP1, CTBS, MDFIC, NDUFB2, MCUR1, CCL18, COL3A1, SERPINA1, NTS, IL1RN, CFH, SERPING1, NDN, KCNJ2, SCPEP1, CTSS, VSIG4, S100A14, TKTL1, SKP1,
UBL5, TREM1, UCHL1, SULF1, PRAME, FCGR2C, RSAD2, CDH1, IFITM1, STEAP1, MPP1, GAA, RHOV, CYP4B1, PTGS1, C5AR1, VIM, MAGEA12, LGMN, ECM1, COL6A1, ASAH1, FCER1G, COG5, TUSC3,
ADAMTS1, HSD11B1, EPCAM, CHI3L1, NEBL, MARCO, DNASE1L1, SORD, MSN, MAOA, SNX10, GPNMB, TOMM34, TMEM45A, KCNMA1, IL6ST, TSPAN31, PLAT, HIP1, CXCL8, MAGEA3, TIMP3, SH3BGRL3, PPIC, LTBP1,
REEP5, SFTPC, FPR1, RHOQ, POSTN, ECHDC2, FCGR1BP, LEF1, GSTA4, UQCR11, SLC39A8, CLCN3, ALDH1A3, MLPH, COL11A1, ADIRF, COLEC12, GALNT12, ANXA10, EIF5A, RAB11FIP1, NDUFA1, SH3BGRL, WIF1, CSTB,
PROS1, AMFR, FCGR2A, PRKAR2B, PTP4A2, PBX3, CTSO, NAMPT, TLR4, FOLR1, NCK2, SCP2, ATP2B1, TXNIP, MAGEA6, STC1, LDHB, CP, MS4A4A, PAPSS1, CES1, GALNT7

Down-regulated or lower (87):
- SMAD1 (SMAD family member 1)
- IGKV4-1 (immunoglobulin kappa variable 4-1)
- CDC6 (cell division cycle 6)
- GRWD1 (glutamate rich WD repeat containing 1)
- CA2 (carbonic anhydrase 2)
- CYTL1 (cytokine like 1)
- ATP1B1 (ATPase Na+/K+ transporting subunit beta 1)
- IGKV1-5 (immunoglobulin kappa variable 1-5)
- MPO (myeloperoxidase)
- PLK2 (polo like kinase 2)
- TLE1 (TLE family member 1, transcriptional corepressor)
- ID3 (inhibitor of DNA binding 3)
- CCNA2 (cyclin A2)
- ZFP36L2 (ZFP36 like 2 zinc finger CCCH-type)
- TM4SF1 (transmembrane 4 L six family member 1)
- ASS1 (argininosuccinate synthase 1)
- TNFRSF21 (TNF receptor superfamily member 21)
- ID1 (inhibitor of DNA binding 1)
- CDC25B (cell division cycle 25B)
- TIMM9 (translocase of inner mitochondrial membrane 9)
- IL32 (interleukin 32)
- HSPA8 (heat shock protein family A (Hsp70) member 8)
- KIF20A (kinesin family member 20A)
- ALDH1A1 (aldehyde dehydrogenase 1 family member A1)
- JMJD6 (jumonji domain containing 6, arginine demethylase and lysine hydroxylase)
- CDC25A (cell division cycle 25A)
- SORL1 (sortilin related receptor 1)
- ADNP (activity dependent neuroprotector homeobox)
- PUF60 (poly(U) binding splicing factor 60)
- XBP1 (X-box binding protein 1)
- KRT8 (keratin 8)
- PAX5 (paired box 5)
- NGDN (neuroguidin)
- CCNB2 (cyclin B2)
- STAP1 (signal transducing adaptor family member 1)
- SCAND1 (SCAN domain containing 1)
- SGCE (sarcoglycan epsilon)
- POU2AF1 (POU class 2 homeobox associating factor 1)
- KRT14 (keratin 14)
- LOC100505650
- NXN (nucleoredoxin)
- CALML5 (calmodulin like 5)
- SPRY2 (sprouty RTK signaling antagonist 2)
- IER3 (immediate early response 3)
- CD24 (CD24 molecule)
- CEBPA (CCAAT enhancer binding protein alpha)
- PLK1 (polo like kinase 1)
- NOP56 (NOP56 ribonucleoprotein)
- NET1 (neuroepithelial cell transforming 1)
- IER2 (immediate early response 2)
- SNRPB (small nuclear ribonucleoprotein polypeptides B and B1)
- IDI1 (isopentenyl-diphosphate delta isomerase 1)
- INPP5D (inositol polyphosphate-5-phosphatase D)
- NRIP1 (nuclear receptor interacting protein 1)
- TGFBR2 (transforming growth factor beta receptor 2)
- S100P (S100 calcium binding protein P)
- MTUS1 (microtubule associated scaffold protein 1)
- OSER1 (oxidative stress responsive serine rich 1)
- RRP1B (ribosomal RNA processing 1B)
- LTF (lactotransferrin)
- TOP2A (DNA topoisomerase II alpha)
- SMAD7 (SMAD family member 7)
- PTPRE (protein tyrosine phosphatase receptor type E)
- BTBD3 (BTB domain containing 3)
- IGKC (immunoglobulin kappa constant)
- TMEM97 (transmembrane protein 97)
- MYC (MYC proto-oncogene, bHLH transcription factor)
- PCNA (proliferating cell nuclear antigen)
- NOL8 (nucleolar protein 8)
- ELP1 (elongator acetyltransferase complex subunit 1)
- EAPP (E2F associated phosphoprotein)
- TXLNA (taxilin alpha)
- DNAJB1 (DnaJ heat shock protein family (Hsp40) member B1)
- IMP3 (IMP U3 small nucleolar ribonucleoprotein 3)
- NFKBIA (NFKB inhibitor alpha)
- KRT17 (keratin 17)
- SLC38A2 (solute carrier family 38 member 2)
- CEBPB (CCAAT enhancer binding protein beta)
- RRAS2 (RAS related 2)
- ID2 (inhibitor of DNA binding 2)
- SPTBN1 (spectrin beta, non-erythrocytic 1)
- SLC38A1 (solute carrier family 38 member 1)
- ADRM1 (ADRM1 26S proteasome ubiquitin receptor)
- HCP5 (HLA complex P5)
- SOX9 (SRY-box transcription factor 9)
- TBP (TATA-box binding protein)
- AKAP12 (A-kinase anchoring protein 12)
